Dicer1 KO mouse GSE26822 sample 2681
Mus musculus, Enrichr library Gene Perturbations from GEO

Study: GSE26822
Set type: genes differentially expressed after knockdown, knockout, mutation or overexpression of the named gene
Resource: http://www.ncbi.nlm.nih.gov/geo/

Up-regulated or higher (192):
Abhd14b, Actb, Adipor2, Akr1a1, Aldh1a1, Anapc13, Anxa5, Apcdd1, Atp5f1d, Atp5mc3, B130021B11Rik, BC094435, Bmp4, Ca3, Calr, Cav1, Ccn4, Cd81, Cep41, Chmp4b, Cldn12, Cldn9, Clic6, Clu, Cndp2,
Coch, Col1a2, Col2a1, Col9a1, Cox7a2l, Crhbp, Cthrc1, Ctnna1, Ctsh, Dag1, Ddx3y, Dpysl2, Dstn, Dstyk, Dync1h1, Ecrg4, Eef1a1, Eif1, Emb, Emilin2, Epb41l4a, Epyc, Fam107a, Fat1, Fbxo2,
Fhip2b, Fkbp9, Fndc3b, Frzb, Fth1, Gas1, Gata3, Gjb2, Gm10709, Gm12191, Gm12481, Gm13430, Gm16136, Gm16409, Gm5526, Gm5805, Gm7334, Gm8225, Gm9790, Gng5, Gpc2, Gpx2, Gpx4, Grb14, Gtf2b,
H19, H3f5, Hmgn1, Hnrnpa0, Igfbp2, Igfbp5, Irx5, Itih5, Itm2b, Lamp1, Larp4b, Ldhb, Lgals1, Lrrc8b, Lum, Marcksl1, Mien1, Morf4l2, Moxd1, Mtch1, Nat8l, Ndufa1, Nfix, Nherf1, Nme2,
Npc2, Nr2f1, Nrep, Oaz1-ps, Odc1, Otor, P4hb, Pabpc1, Padi2, Pcbp1, Pcolce2, Pebp1, Pgk1, Pgrmc1, Plbd1, Plekhb1, Plpp3, Polr2b, Ppib, Mbp, Pkd2, Prss23, Prss36, Ptma, Ptn,
Ptp4a2, Ptprf, Pmp22, Rab5if, Rarres1, Rcn2, Rflnb, Rhou, Rnase1, Rnf181, Rpl10, Rpl13a, Rpl15, Rpl18a, Rpl22l1, Rpl23, Rpl23a, Rpl28, Rpl3, Rpl31-ps12, Rpl31-ps17, Rpl38, Rpl39, Rpl4, Rpl8,
Rplp1, Rplp2, Rps11, Rps14, Rps16-ps2, Rps17, Rps18, Rps18-ps6, Rps19, Rps2, Rps28, Rps29, Rps3a1, Rps5, Rps6-ps4, Rps7, Rtl8a, S100a1, Scara3, Scd1, Sdc4, Serpine2, Skp1, Slco1c1, Snx24,
Snx3, Sorl1, Stx7, Tectb, Tmem86a, Tmsb4x, Tpt1, Trp53inp1, Tsc22d1, Tuba1a, Tuba1b, Ubb-ps, Uba52, Uqcr11, Uqcrb, Vstm4, Zbtb20

Down-regulated or lower (408):
1200016E24RIK, 2310061I04Rik, 2410004B18Rik, 9330109K16Rik, A2m, Abhd3, Ackr1, Acot7, Actr6, Acyp2, Aldh6a1, Ankrd34b, Ankrd46, Ankrd50, Apod, Apoo, Aqp4, Arglu1, Arl2bp, Arl3, Arl6ip5, Arln, Armcx3, Art3, Arxes2,
Asah1, Asic3, Atp1b3, Atp5f1c, Atp5me, Atp5mf, Atp5pf, Atp6ap1, Atp6ap2, Atp6v0c, Atp6v1b2, Atp6v1d, Atp6v1f, Atp6v1g2, AW046287, AW549877, B2m, Bcas1, Bend6, Bglap2, Bhlhb9, Bod1, Bpifb3, Bsg, Btg1,
C9orf72, Cacybp, Cadps, Calm2, Capn2, Capza1, Capza2, Cav2, Cbfb, Ccdc47, Ccn2, Cdc50a, Cdh1, Chgb, Cisd1, Cldn11, Cnbp, Col4a1, Cox4i1, Cox5a, Cox6c, Cox7a2, Coxfa4, Cplx1, Cryab,
Cse1l, Csgalnact2, Ctbp1, Scp2, Ctsd, Cyc1, Cyfip1, Dct, Dctn6, Dek, Dennd5a, Dnaja1, Dnajc7, Dnase1, Dner, Dusp1, Dync1i1, Dynll2, Dynlt3, Eef1b2, Efhd2, Egln2, Egr2, Eif2b4, Eif3b,
Eif3g, Eif5a, Endod1, Eno2, Enpep, Epc2, Extl2, Fbxo25, Fh1, Fkbp3, Fmnl2, Fxyd6, Gabarapl1, Gars1, Gcsh, Ghitm, Gja1, Gjb6, Glrb, Glud1, Glul, Cycs, Gm10269, Gm11702, Gm11847,
GM20253, Gm3150, GM3601, Gm4076, Gm6788, Gnai1, Gng11, Golga7, Got1, Gpm6a, Gpm6b, Gpr155, Gt(ROSA)26Sor, Gulp1, H1f0, H2az1, H2bc4, Hadhb, Hax1, Herpud1, Hexb, Higd2a, Hmgcs1, Hmgn3, Hnrnpa2b1,
Hnrnph2, Hnrnpm, Hprt1, Hsd17b12, Hsp90aa1, Hspa4l, Hspa5, Hspd1, Htra1, Idi1, Ifi27, Ifi30, Ifitm3, Igip, Ints6, Itgb8, Itm2a, Ivns1abp, Kcnj10, Kcnk1, Lama2, Lamp2, Laptm4b, Lgi2, LHFP,
LOC100048552, LOC100504949, LOC100505088, LOC630855, Lrp11, Lrrc58, Luc7l3, Lztr1, Magee1, Mal, Manf, Map1lc3a, Map7d2, Mapk10, Marchf6, Marchf8, Mat2b, Mbnl2, Mdh1, Megf9, Mettl9, Mff, Mgp, Mlf2, Mllt11,
Mobp, Mpc1, Pfn2, Mpzl2, Msantd4, Msl3, Mt1, Mt2, Mag, Mtmr7, Mylip, Naca, Nap1l2, Nap1l3, Nap1l5, Ndfip1, Ndn, Ndrg1, Ndufa12, Ndufa5, Ndufa6, Ndufa9, Ndufb10, Ndufb5, Ndufb6,
Ndufc2, Ndufs1, Ndufs6, Ndufv1, Ndufv2, Necap1, Nefh, Nefl, Nefm, Ngdn, Ngly1, Nkiras1, Nme1, Noazfp, Cnp, Nr1d2, Oat, Ociad1, Ogn, Otop1, Pacsin2, Paics, Papss1, Pdcl, Pdha1,
Pdhb, Perp, Pfkm, Pgam1, Pgap4, Picalm, Pisd-ps1, Pisd-ps3, Pkm, Plp1, Pls3, Ppp1cb, Ppp2ca, Prkaca, Prkar1a, Prnp, Prx, Psat1, Psma2, Psma4, Psma5, Psmc4, Psmd12, Psmd14, Psmd6,
Ptgds, Pvalb, Qdpr, Rab11a, Rab3a, Rabac1, Rad21, Ran, Rcan2, Retreg1, Rgcc, Rhob, Rhoq, Rida, Rimkla, Rnf115, Rpl10a, Rpl11, Rpl13, Rpl14-ps1, Rpl17, Rpl17-ps10, Rpl27, Rpl35, Rpn1,
Rps9, Rtraf, S100a11, S100b, Sacm1l, Sbspon, Scn4b, Scpep1, Sdhb, Sdhc, Sec11c, Sec23a, Secisbp2l, Selenof, Selenok, Selenop, Selenow, Sema3e, Septin7, Serinc1, Serinc5, Sesn1, Sgk1, Spp1, Sgpp2,
Sh3bgrl, Sh3bp5, Slc12a2, Slc25a4, Slc25a5, Slc30a9, Slc33a1, Slc38a2, Slc3a2, Slc6a15, Smco3, Smim13, Smim15, Smyd2, Snap25, Snap91, Sparcl1, Spock3, Sptan1, Sptssa, Sqle, Srgn, Srp14, Srp54a, Srsf5,
Ssr3, Stmn3, Stxbp1, Sucla2, Syt11, Tab2, Tacc2, Taf9-ps, Tcim, Tcp1, Tcp11l2, Tesk2, Thy1, Tjp1, Tmco1, Tmem117, Tmem126a, Tmem128, Tmem14a, Tmem14c, Tmem47, Tmem50a, Tmem50b, Tmx1, Tmx2,
Tnfrsf11b, Tomm20, Tpi1, Trf, Trim28, Tsg101, Tspan13, Tspan3, Tspyl4, Tubb4a, Tvp23b, Txndc12, Uba2, Ube2e1, Ubl3, Ugt8a, Uqcrc1, Uqcrc2, Vamp1, Vcp, Vdac1, Vdac3, Vim, Vps35, Vsnl1,
Vti1b, Wtap, Xbp1, Xist, Ybx3, Ywhag, Zmpste24, Zranb2
